Organism: Homo sapiens
Source: Harmonizome dataset Tahoe Therapeutics Tahoe 100M Perturbation Atlas
Set type: drug perturbation
Association: gene-drug perturbation associations by differential expression of gene following drug perturbation
Measurement: gene expression by RNA-seq

Increased expression (100):
- RPS12 (ribosomal protein S12)
- RPS17 (ribosomal protein S17)
- SLCO1B3 (solute carrier organic anion transporter family member 1B3)
- RPS6 (ribosomal protein S6)
- GPRC5A (G protein-coupled receptor class C group 5 member A)
- FLNB (filamin B)
- RPS3 (ribosomal protein S3)
- RPL37A (ribosomal protein L37a)
- KCNK1 (potassium two pore domain channel subfamily K member 1)
- RPS8 (ribosomal protein S8)
- UACA (uveal autoantigen with coiled-coil domains and ankyrin repeats)
- AKAP13 (A-kinase anchoring protein 13)
- ITGA2 (integrin subunit alpha 2)
- HSP90AB1 (heat shock protein 90 alpha family class B member 1)
- PTPRR (protein tyrosine phosphatase receptor type R)
- MSI2 (musashi RNA binding protein 2)
- PRELID2 (PRELI domain containing 2)
- MYO1E (myosin IE)
- FOXO1 (forkhead box O1)
- TBC1D8 (TBC1 domain family member 8)
- SRRM2 (serine/arginine repetitive matrix 2)
- GCNT3 (glucosaminyl (N-acetyl) transferase 3, mucin type)
- NAP1L1 (nucleosome assembly protein 1 like 1)
- RNF145 (ring finger protein 145)
- LMO7 (LIM domain 7)
- RPS19 (ribosomal protein S19)
- RAD51B (RAD51 paralog B)
- ITGA6 (integrin subunit alpha 6)
- GPBP1 (GC-rich promoter binding protein 1)
- DSPP (dentin sialophosphoprotein)
- IMMP2L (inner mitochondrial membrane peptidase subunit 2)
- RPL5 (ribosomal protein L5)
- CTNND1 (catenin delta 1)
- CDC42BPA (CDC42 binding protein kinase alpha)
- LIMA1 (LIM domain and actin binding 1)
- PDLIM5 (PDZ and LIM domain 5)
- ABHD17C (abhydrolase domain containing 17C, depalmitoylase)
- SMAD3 (SMAD family member 3)
- PPFIBP1 (PPFIB scaffold protein 1)
- RPL26 (ribosomal protein L26)
- EREG (epiregulin)
- PDE4D (phosphodiesterase 4D)
- LUC7L3 (LUC7 like 3 pre-mRNA splicing factor)
- MYOF (myoferlin)
- RBM25 (RNA binding motif protein 25)
- PTPRK (protein tyrosine phosphatase receptor type K)
- RPL23 (ribosomal protein L23)
- EIF3A (eukaryotic translation initiation factor 3 subunit A)
- ANKRD11 (ankyrin repeat domain 11)
- ERC1 (ELKS/RAB6-interacting/CAST family member 1)
- SERPINE2 (serpin family E member 2)
- TMTC2 (transmembrane O-mannosyltransferase targeting cadherins 2)
- SLTM (SAFB like transcription modulator)
- BAIAP2L1 (BAR/IMD domain containing adaptor protein 2 like 1)
- CEMIP (cell migration inducing hyaluronidase 1)
- PRRC2C (proline rich coiled-coil 2C)
- MPRIP (myosin phosphatase Rho interacting protein)
- AREG (amphiregulin)
- LPP (LIM domain containing preferred translocation partner in lipoma)
- TRIM2 (tripartite motif containing 2)
- IGF2BP2 (insulin like growth factor 2 mRNA binding protein 2)
- ACTN4 (actinin alpha 4)
- VCL (vinculin)
- SREK1 (splicing regulatory glutamic acid and lysine rich protein 1)
- ASPH (aspartate beta-hydroxylase)
- EXT1 (exostosin glycosyltransferase 1)
- ITPRID2 (ITPR interacting domain containing 2)
- ANP32B (acidic nuclear phosphoprotein 32 family member B)
- MYH9 (myosin heavy chain 9)
- MGAT5 (alpha-1,6-mannosylglycoprotein 6-beta-N-acetylglucosaminyltransferase)
- RABGAP1L (RAB GTPase activating protein 1 like)
- NKTR (natural killer cell triggering receptor)
- PELI1 (pellino E3 ubiquitin protein ligase 1)
- AKAP9 (A-kinase anchoring protein 9)
- MED13L (mediator complex subunit 13L)
- CTNNA1 (catenin alpha 1)
- PPP3CA (protein phosphatase 3 catalytic subunit alpha)
- MYO6 (myosin VI)
- DNAJB6 (DnaJ heat shock protein family (Hsp40) member B6)
- CD47 (CD47 molecule)
- RIMKLB (ribosomal modification protein rimK like family member B)
- CCSER1 (coiled-coil serine rich protein 1)
- KTN1 (kinectin 1)
- ARHGAP26 (Rho GTPase activating protein 26)
- RPL30 (ribosomal protein L30)
- TEAD1 (TEA domain transcription factor 1)
- ZSWIM6 (zinc finger SWIM-type containing 6)
- SLCO1B3-SLCO1B7 (SLCO1B3-SLCO1B7 readthrough)
- KMT2C (lysine methyltransferase 2C)
- NPM1 (nucleophosmin 1)
- RAPGEF6 (Rap guanine nucleotide exchange factor 6)
- UBE3A (ubiquitin protein ligase E3A)
- PLAUR (plasminogen activator, urokinase receptor)
- LAMB3 (laminin subunit beta 3)
- TCF7L2 (transcription factor 7 like 2)
- SAMD4A (sterile alpha motif domain containing 4A)
- MAML2 (mastermind like transcriptional coactivator 2)
- CBX3 (chromobox 3)
- BACE2 (beta-secretase 2)
- VMP1 (vacuole membrane protein 1)

Decreased expression (100):
GAPDH, HSPA5, TPT1, EPS8, PABPC1, HSP90B1, RPLP0, ACTG1, CD55, CANX, LOC112694756, GFPT1, HDLBP, PDIA3, IARS1, RPL8, DSG2, RPL12, CALU, EGR1, ERO1A, COPB2, KDM3A, KRT18, AHNAK,
AGR2, RRBP1, IQGAP1, HMGA1, RAB1A, P4HB, RPS11, H1-0, ANKHD1, VDAC1, RPL38, ANXA2, FUS, RAB7A, PTMA, RPS24, PHLDA1, ENO1, PPIB, P4HA2, ARF1, SMCHD1, ASNS, ST13, HMGB1,
MX1, RPS23, HLA-B, PTPN13, IRF1, RPS15, MARCHF6, KRT19, PLEKHA5, RPS16, FTH1, NDRG1, TMEM123, UBC, TUBB, POLR2A, LDHA, GDF15, TC2N, TPI1, HMGB2, MORF4L2, RHOA, PCNP, PDIA4,
S100A10, OXSR1, DEK, CEACAM5, HBP1, KHDRBS1, TRA2A, HSPD1, XAF1, TXNIP, ARCN1, FOS, ARFGEF2, AP3B1, HNRNPK, FTL, IFITM3, ZNF207, ATF4, IFI27, IFI6, STAU1, MAP1LC3B, UBE2I, RBM3

Gene list: Pravastatin (sodium)_LoVo
Pravastatin (sodium) perturbation in LoVo cell line (Tahoe Therapeutics)
